Gene list: MGS500 Human male quad oesophegal gastric or pancreatic cancer v cancer free postoperative GSE34111
Species: Homo sapiens
Database: Enrichr library SysMyo Muscle Gene Sets
Study: GSE34111
Set type: genes differentially expressed in disease samples or models against controls
Resource: http://sys-myo.rhcloud.com/

Down-regulated or lower (93):
- ALKBH2 (alkB homolog 2, alpha-ketoglutarate dependent dioxygenase)
- RP11-706O15.1
- ELMOD3 (ELMO domain containing 3)
- MPV17L2 (MPV17 mitochondrial inner membrane protein like 2)
- LYPLA2 (lysophospholipase 2)
- INTU (inturned planar cell polarity protein)
- HCN3 (hyperpolarization activated cyclic nucleotide gated potassium channel 3)
- ARHGEF40 (Rho guanine nucleotide exchange factor 40)
- PLEKHM2 (pleckstrin homology and RUN domain containing M2)
- ALG3 (ALG3 alpha-1,3- mannosyltransferase)
- FAM3A (FAM3 metabolism regulating signaling molecule A)
- MTM1 (myotubularin 1)
- ATP6V0A1 (ATPase H+ transporting V0 subunit a1)
- SLC25A39 (solute carrier family 25 member 39)
- ZSWIM3 (zinc finger SWIM-type containing 3)
- MON1A (MON1 vesicular trafficking associated A)
- CNPY4 (canopy FGF signaling regulator 4)
- RP1-18D14.7
- ERI2 (ERI1 exoribonuclease family member 2)
- ALKBH4 (alkB homolog 4, lysine demethylase)
- DDX10 (DEAD-box helicase 10)
- TMEM154 (transmembrane protein 154)
- ZNF415 (zinc finger protein 415)
- PNP (purine nucleoside phosphorylase)
- ZNFX1 (zinc finger NFX1-type containing 1)
- SPRYD4 (SPRY domain containing 4)
- ACADVL (acyl-CoA dehydrogenase very long chain)
- CPT2 (carnitine palmitoyltransferase 2)
- RBM10 (RNA binding motif protein 10)
- LDB1 (LIM domain binding 1)
- GEM (GTP binding protein overexpressed in skeletal muscle)
- PRPF40B (pre-mRNA processing factor 40B)
- LINC01933 (long independently transcribed non-coding RNA 1933)
- LARS2 (leucyl-tRNA synthetase 2, mitochondrial)
- CDKN3 (cyclin dependent kinase inhibitor 3)
- EMC3-AS1 (EMC3 antisense RNA 1)
- KPTN (kaptin, actin binding protein)
- UCKL1 (uridine-cytidine kinase 1 like 1)
- LA16C-380H5.5
- CENPT (centromere protein T)
- KCNQ1OT1 (KCNQ1 opposite strand/antisense transcript 1)
- TRPM4 (transient receptor potential cation channel subfamily M member 4)
- NBDY (negative regulator of P-body association)
- ALG14 (ALG14 UDP-N-acetylglucosaminyltransferase subunit)
- OSBPL2 (oxysterol binding protein like 2)
- FHIT (fragile histidine triad diadenosine triphosphatase)
- C17orf58 (chromosome 17 open reading frame 58)
- INPP5E (inositol polyphosphate-5-phosphatase E)
- NADSYN1 (NAD synthetase 1)
- HDDC2 (HD domain containing 2)
- AMD1 (adenosylmethionine decarboxylase 1)
- GAL3ST4 (galactose-3-O-sulfotransferase 4)
- CAVIN3 (caveolae associated protein 3)
- NAT9 (N-acetyltransferase 9)
- HSD11B2 (hydroxysteroid 11-beta dehydrogenase 2)
- RP1-151F17.2
- WFIKKN2 (WAP, follistatin/kazal, immunoglobulin, kunitz and netrin domain containing 2)
- RP11-762L8.6
- KAT2A (lysine acetyltransferase 2A)
- LINC00685 (long independently transcribed non-coding RNA 685)
- CTD-3252C9.4
- DARS2 (aspartyl-tRNA synthetase 2, mitochondrial)
- ZNF546 (zinc finger protein 546)
- HARBI1 (harbinger transposase derived 1)
- SNRPB (small nuclear ribonucleoprotein polypeptides B and B1)
- RP5-882C2.2
- RP11-79P5.9
- TNIP2 (TNFAIP3 interacting protein 2)
- DHX8 (DEAH-box helicase 8)
- OAF (out at first homolog)
- ERAL1 (Era like 12S mitochondrial rRNA chaperone 1)
- ARRB2 (arrestin beta 2)
- CDK4 (cyclin dependent kinase 4)
- CCN1 (cellular communication network factor 1)
- HHAT (hedgehog acyltransferase)
- SMYD5 (SMYD family member 5)
- CBR1 (carbonyl reductase 1)
- CERS2 (ceramide synthase 2)
- PGBD1 (piggyBac transposable element derived 1)
- NSUN5P2 (NSUN5 pseudogene 2)
- SLC25A20 (solute carrier family 25 member 20)
- DDX39A (DExD-box helicase 39A)
- AGPAT4 (1-acylglycerol-3-phosphate O-acyltransferase 4)
- EZH2 (enhancer of zeste 2 polycomb repressive complex 2 subunit)
- RP11-44N11.3
- RP11-309L24.4
- SRGAP2 (SLIT-ROBO Rho GTPase activating protein 2)
- SLC6A16 (solute carrier family 6 member 16)
- TBC1D25 (TBC1 domain family member 25)
- ALDH1A3 (aldehyde dehydrogenase 1 family member A3)
- CTD-2371O3.3
- RP11-379H18.1
- TRAF3 (TNF receptor associated factor 3)
